BRD-K68174511_torin-2_BT20_3_h_0.04_um
Homo sapiens, Harmonizome dataset LINCS L1000 CMAP Signatures of Differentially Expressed Genes for Small Molecules

Set type: small molecule perturbation
Association: gene-small molecule associations by differential expression of gene following small molecule perturbation
Measurement: gene expression by L1000 assay

Increased expression (33):
1060P11.3, ABHD4, ADAM10, ADGRG6, ARHGEF3, CCNG2, CDK5R1, CDKN1B, CHIC2, CITED2, CRYAB, CX3CR1, EGR1, EPCAM, ERBB3, GBP2, GLUL, HBP1, IGHM, IKZF1, IL7R, KRAS, KRT19, LEF1, MAFF,
NID2, PDGFRA, SERPINA3, SLC2A3, TGFBR3, VAV3, VCAN, VSNL1

Decreased expression (6):
YTHDF1 HPCAL1 CD24 CCND1 PNP EFNB2
